CPC004 PC3 6H-triclosan-10.0
Homo sapiens, Enrichr library LINCS L1000 Chem Pert

Set type: genes differentially expressed after treatment with a drug or compound
Resource: https://clue.io/

Up-regulated or higher (19):
ADH5, APOE, ARFRP1, ASRGL1, ATF1, CCDC92, CHML, COCH, CYP2W1, DCAF10, GOLGB1, HNRNPH3, NFIB, NOS3, PTK2B, RASA1, SNCA, UBE2C, XPO7

Down-regulated or lower (7):
- ADAP1 (ArfGAP with dual PH domains 1)
- ASB8 (ankyrin repeat and SOCS box containing 8)
- COX7C (cytochrome c oxidase subunit 7C)
- CPA2 (carboxypeptidase A2)
- EPS8L2 (EPS8 signaling adaptor L2)
- GRN (granulin precursor)
- OXCT1 (3-oxoacid CoA-transferase 1)
